Organism: Homo sapiens
Source: Harmonizome dataset CM4AI KOLF21J CRISPRi Gene Perturbation Atlas
Set type: gene perturbation
Association: gene-gene perturbation associations by differential expression of gene A following perturbation of gene B
Measurement: gene expression by RNA-seq

Increased expression (228):
LY86, SKOR1, SKOR2, GJB4, AADACL4, DSG3, PLCH2, LILRB4, XCL1, ASB12, OR10A4, PCDHB6, ZACN, SELPLG, CEMP1, NR1H4, SCG2, CELF3, IL22RA1, DNASE1L3, CELA3B, SLC39A4, RFPL2, GSTT2, RNF39,
TNFSF4, KCNU1, RXRG, PCDHGA11, SMCO3, HRG, CTAG2, GALR3, LGALS4, SFTPB, UBA7, FABP12, PLCZ1, S100A1, WNT8B, MISP, LRRC63, BFSP2, PITX2, GJA3, EPCIP, PTH1R, PCDHGA9, FAM13C, TRPC7,
ELOVL3, STX11, ABCC12, ADRB1, SRPK3, VSIR, DERPC, FAM240C, AGA-DT, LOC124903372, INSYN1, GSG1L2, DNAAF6, GARIN6, GSTT4, RTL9, FOXC1, GRAP, OR9H1, NXPE4, NXPE2, TRIM63, MAP1LC3C, CD300E, FPR1,
KBTBD13, NTRK1, LDHAL6A, SLC22A25, MAGIX, C15orf62, HTR3E, CSAG3, SOAT2, PCDHGC3, LRRC71, TAS1R2, SLAMF7, GJA4, SPINT4, SCML4, P2RX3, RPA4, C20orf144, PTPN20, PTPN22, PDCD1LG2, SPHKAP, KRT15, ZMYND15,
VAV1, CD27, PRSS55, MOS, CCDC154, CRHR1, ALPK1, SERPINB11, BPIFB4, SYNE3, ERICH6B, WFDC6, F2RL2, GPR12, CD52, CERKL, LRRK2, CSTA, CLEC4D, APBB1IP, DMTN, C1orf105, C22orf31, PATE2, GCM1,
CHAD, TEX26, GOLGA8R, PDK4, GALNT15, GCNT3, ANGPTL3, GFRA3, STOML3, C5orf46, GCNT7, CXorf58, CLEC18B, ERVV-2, ACSM4, DNAJC22, ESPNL, MAPK11, PCDHAC2, HPGDS, TMIGD2, PCDH20, ACKR4, PLGLB2, SLC7A9,
OR1B1, DDTL, SCN4B, EPSTI1, ETNPPL, SLC5A2, EPAS1, STAB2, MAPKAP1, ODAD4, NAA15, TIMP3, ZNF548, HS3ST4, C8orf76, RNF19B, RNF41, PSMD5, DOK3, NBPF20, NDRG2, RTN2, HYCC1, PRELID2, ZNF654,
DENND1A, BRCA2, INSL3, MEOX2, RAI2, POM121L2, CLIP2, CSP2, FAM178B, CD82, NME8, EXO5, FADS6, STAT3, DCDC2C, IRX4, ZNF292, POP4, WDR64, MED29, GSN, TSKU, CCDC171, RETSAT, NISCH,
HADH, STX3, GULP1, STX12, THOC1, LRBA, KIDINS220, RTN4R, GRK4, SDF4, CORO1B, PHF21B, FCGRT, TTC13, HSPG2, NUDT4B, ITIH5, LETMD1, ZNF45, PDSS1, IFT88, ZNF512B, ST3GAL1, BCLAF1, FTSJ1,
PGCKA1, AMACR, RPP40

Decreased expression (133):
PCDHB14 GREM1 ROM1 PLA2G4A GBA3 LRRC32 RAPSN ZNF396 CDC20B TNN GSTT2B KCTD4 C1QL2 AZU1 MMP20 FAM90A1 LOC124900192 CLCF1 RASGRF1 CRYGB OTX1 NLRP7 LONRF2 SERTAD4 TGFB3
FCMR IDI2 GFY GPRASP3 ERN2 HEY1 PCDHA13 CRB1 ITPRID1 SERPINA5 FBXL22 SPRR2F NHLH1 NFAM1 SEMA4F CREG2 SLC11A1 ICE2 AXL TMBIM6 CCDC85A KLHDC9 USP1 CHORDC1 SLC39A10
GSDMB EMC3 IFI35 PCDHA5 MUSTN1 PIWIL2 CD9 C14orf119 SLC13A5 MOSPD3 TMEM115 LMTK1 CSGALNACT2 XRCC6 PISD AMPH PCDH9 MYL5 FBXO15 DUSP2 CPTP PP2D1 AP4M1 CPED1 ZC3H4
TSSC4 SLC14A1 FLI1 ACADS DCP2 CCND1 EGLN2 TRNT1 REXO2 APOBEC2 TSPAN7 RCC2 CSTB ADH4 XG NBPF10 NEIL2 KCNE3 TRA2B TOMM5 ZNF880 PROCA1 MFHAS1 METTL26 RPL6
PTS HNRNPC MRPS2 CEP152 TBC1D8B JUND SLC13A3 CACNG7 CCDC43 ACO2 ARMH3 RYBP ZC2HC1A RAB5C ZBTB45 DCPH1 CLCN5 EZH2 HSP90AB1 UQCRC1 SECISBP2 ZNF283 PGK1 SIRT1 USF3
TAX1BP3 DNM1 TOMM70 RFC1 MTHFD2 CLBA1 PCNA C3orf18

Set: GATC
glutamyl-tRNA(Gln) amidotransferase, subunit C.  (NCBI Entrez Gene Database, 283459)
